# CPC018 HEPG2 6H-rottlerin ncgc00025228-11-10.0

Organism: Homo sapiens
Source: Enrichr library LINCS L1000 Chem Pert
Set type: genes differentially expressed after treatment with a drug or compound
Resource: https://clue.io/

Up-regulated or higher (67):
- CLN8 (CLN8 transmembrane ER and ERGIC protein)
- ECD (ecdysoneless cell cycle regulator)
- DTNA (dystrobrevin alpha)
- EN1 (engrailed homeobox 1)
- CCDC59 (coiled-coil domain containing 59)
- ATXN2L (ataxin 2 like)
- LLPH (LLP homolog, long-term synaptic facilitation factor)
- CCL25 (C-C motif chemokine ligand 25)
- PATJ (PATJ crumbs cell polarity complex component)
- PTPRF (protein tyrosine phosphatase receptor type F)
- AQP1 (aquaporin 1 (Colton blood group))
- HTR5A (5-hydroxytryptamine receptor 5A)
- CD244 (CD244 molecule)
- SLC5A6 (solute carrier family 5 member 6)
- NPTX1 (neuronal pentraxin 1)
- CEP104 (centrosomal protein 104)
- MELK (maternal embryonic leucine zipper kinase)
- LGI1 (leucine rich glioma inactivated 1)
- PRCP (prolylcarboxypeptidase)
- AQP7 (aquaporin 7)
- CDC40 (cell division cycle 40)
- UTP14A (UTP14A small subunit processome component)
- SH3BP5 (SH3 domain binding protein 5)
- KIF5C (kinesin family member 5C)
- SMNDC1 (survival motor neuron domain containing 1)
- COL4A3 (collagen type IV alpha 3 chain)
- CACNG5 (calcium voltage-gated channel auxiliary subunit gamma 5)
- CALU (calumenin)
- ZNF821 (zinc finger protein 821)
- AK2 (adenylate kinase 2)
- NPTN (neuroplastin)
- HSPH1 (heat shock protein family H (Hsp110) member 1)
- KIF15 (kinesin family member 15)
- IL22RA1 (interleukin 22 receptor subunit alpha 1)
- WSB1 (WD repeat and SOCS box containing 1)
- BCLAF1 (BCL2 associated transcription factor 1)
- APOC1 (apolipoprotein C1)
- DTL (denticleless E3 ubiquitin protein ligase adapter)
- ZNF83 (zinc finger protein 83)
- ATP2B1 (ATPase plasma membrane Ca2+ transporting 1)
- HAVCR1 (hepatitis A virus cellular receptor 1)
- JPT2 (Jupiter microtubule associated homolog 2)
- HNF4G (hepatocyte nuclear factor 4 gamma)
- CHP2 (calcineurin like EF-hand protein 2)
- CHD8 (chromodomain helicase DNA binding protein 8)
- GTF2E2 (general transcription factor IIE subunit 2)
- HOXA1 (homeobox A1)
- CACNG4 (calcium voltage-gated channel auxiliary subunit gamma 4)
- IL17RC (interleukin 17 receptor C)
- TJAP1 (tight junction associated protein 1)
- DKK3 (dickkopf Wnt signaling pathway inhibitor 3)
- ARHGAP19 (Rho GTPase activating protein 19)
- TRAPPC10 (trafficking protein particle complex subunit 10)
- DUSP5 (dual specificity phosphatase 5)
- CDC42EP4 (CDC42 effector protein 4)
- ST8SIA3 (ST8 alpha-N-acetyl-neuraminide alpha-2,8-sialyltransferase 3)
- CARMIL1 (capping protein regulator and myosin 1 linker 1)
- FBXL12 (F-box and leucine rich repeat protein 12)
- ERG28 (ergosterol biosynthesis 28 homolog)
- LAP3 (leucine aminopeptidase 3)
- TANC2 (tetratricopeptide repeat, ankyrin repeat and coiled-coil containing 2)
- C11orf71 (chromosome 11 open reading frame 71)
- CETN2 (centrin 2)
- DHX38 (DEAH-box helicase 38)
- ADAMTS7 (ADAM metallopeptidase with thrombospondin type 1 motif 7)
- NPC1 (NPC intracellular cholesterol transporter 1)
- TCP10L (t-complex 10 like)

Down-regulated or lower (48):
TCTN3 CASQ2 APOC4 HAUS7 RAB11FIP2 P3H2 PYGL CA5BP1 ATP6V0E1 APOOL DCAF16 UBE2J1 CASP3 IPO13 ITGA10 PIK3R4 RACK1 FLAD1 ADH1B EGFR DLEC1 CRISP2 DENND3 FBXO38 DYRK2
EHD1 NMT1 ARF4 COG7 FXYD5 GNAS DOCK6 ERN1 CYP1A1 EPRS1 DDR1 EED DCSTAMP ASGR2 GATA3 ANK2 CCNB1 EDNRB C6orf62 ANXA11 CDC6 ASB1 ITSN1
